AE-21-BF25_0.1uM
Homo sapiens, Harmonizome dataset NIBR DRUG-seq U2OS MoA Box Gene Expression Profiles

Dose=0.1uM, (2S)-2-amino-4-phosphonobutanoic acid, mgluR8 Agonists;mgluR4 Agonists targeting GRM4, GRM8 (Novartis, 179394)

Link: https://pubchem.ncbi.nlm.nih.gov/compound/179394
Set type: drug perturbation
Association: gene-drug perturbation associations by differential expression of gene following drug perturbation
Measurement: gene expression by RNA-seq

Increased expression (16):
RPL36A-HNRNPH2, TIMM8B, VAPA, SYNGAP1, MRPL13, UBB, NUDC, ATP5F1E, RPS18, DNAJC7, KRT18, C19orf33, SPANXB1, MFGE8, APRT, VRK1

Decreased expression (5):
- MTX2 (metaxin 2)
- TM2D3 (TM2 domain containing 3)
- CLSTN1 (calsyntenin 1)
- GGA3 (golgi associated, gamma adaptin ear containing, ARF binding protein 3)
- PHTF1 (putative homeodomain transcription factor 1)
